Set: Captopril-1750 mg/kg in Water-Rat-Kidney-3d
Species: Rattus norvegicus
Database: Enrichr library DrugMatrix
Set type: genes differentially expressed in rat or human cells and tissues after a compound
Resource: https://ntp.niehs.nih.gov/drugmatrix/

Up-regulated or higher (312):
A2m, Aadat, Acaa1b, Acadvl, Acsl4, Acss2, Acta2, Adora3, Adtrp, Akr7a3, Alb, Aldh6a1, Amfr, Anapc2, Ankrd13c, Apoa1, Apoa2, Apoc1, Araf, Arf4, Arf5, Arid2, Arl2bp, Asgr2, Aspa,
Atf3, Atp1b1, Atp5f1d, Atp5mc1, Atp5po, Bach1, Bambi, Baz1b, Bckdhb, Bnip3l, Bsg, Btg2, C3, C5h1orf210, Calm3, Canx, Ccl20, Ccn2, Ccng1, Ccr5, Cd74, Cdc50a, Cdh1, Cdk5, Cdo1,
Cebpd, Ces1c, Chrac1, Ciao2a, Cib1, Cisd1, Cldn3, Clk4, Cltc, Cltrn, Cmbl, Cmc1, Col4a5, Comt, Cotl1, Cox7a2l, Cpeb4, Crem, Cth, Cul3, Cxcl10, Cxcl12, Cyb5a, Cyp2c6, Ddi2,
Decr1, Degs1, Dnpep, Dpp4, Dstn, Dusp7, Echdc2, Ehhadh, Eif2s1, Eif3h, Eif4a1, Emc6, Enpep, Epb41l5, Ephx1, Ephx2, Eps8l2, Erlin1, Ermp1, Ethe1, Ezr, F3, Fabp1, Fbp1, Fbxw11,
Fbxw5, Fetub, Fkbp11, Fmc1, Fth1, G0s2, G6pc1, Gadd45a, Gal, Gatm, Gbe1, Gc, Gclm, Gdf15, Gdi2, Gemin6, Ggh, Gk, Glrx3, Gnpnat1, Gpx2, Grhpr, Grpel1, Gsta2, Gstm1, Gsta3,
Gstp1, Hadhb, Hao2, Hdip1, Higd2a, Hmga2, Hnmt, Hp, Hprt1, Hsd11b2, HSD3B, Hypk, Idh3g, Ifrd1, Inmt, Isyna1, Itm2c, Itpa, Itprid2, Jun, Kcna2, Kdelr2, Kgd4, Kif21a, Klc4,
Klk1b3, Kmt2b, Lage3, Lamtor1, Lcn2, Ldha, Ldhal1, LOC685548, Lsr, Luc7l2, Lypla1, Lypla2, Lyz2, Manba, Mcrip2, Mdh2, Mgmt, Mgst1, Mif, Mpc1, Mrpl14, Mrpl16, Mrpl53, Msrb1, Ndel1,
Ndrg1, Ndufa3, Ndufs7, Nedd4, Nfe2l2, Nfib, Cbfb, Ninj1, Nipsnap1, Nit1, Nit2, Nlgn2, Nme1, Nop10, Nptn, Nubp1, Nudt14, Nudt16l1, Nudt7, Odc1, Orm1, Pcbp1, Pccb, Pck1, Pdzk1ip1,
Pecr, Pef1, Per1, Perp, Pgam1, Pgap6, Pgls, Phb2, Picalm, Pnpt1, Pnrc1, Pold4, Popdc2, Ppfia4, Ppp1ca, Ppp1cc, Ppp2ca, Prdx1, Prdx2, Prkd3, Prpsap2, Psmb3, Psmd5, Ptgds, Pth2r,
Pts, Rack1, Rad23b, Rbm3, Rela, Ren, Rin2, Rnase4, Rnasek, Rnaset2, Rnls, Rpl10a, Rpl12, Rpl29, Rpl32, Rpl35a, Rpl39, Rpl6, Rps10, Rps11, Rps15, Rps17, Rps20, Rps3a, Rps5,
Rpsa, Rsrc2, RT1-Da, Sar1b, Scoc, Sctr, Sdf2l1, Selenof, Serpina3c, Serpina3n, Sert1, Sft2d1, Slc25a30, Slc7a9, Slc9a3, Slco1a1, Slco1a8, Slpi, Smad5, Spns1, Stradb, Sult1e1, Sult2a1, Tceal8, Tgif1,
Tgoln2, Tmbim6, Tmed7, Tmem150a, Tmem205, Tmem252, Tmlhe, Tnfrsf12a, Tpm4, Tpsb2, Tpt1, Trpm7, Tsc22d1, Tst, Tuba1b, Txn1, Txnip, Uba3, Ube2b, Ubl3, UGT1A6, Ugt2b15, Unc5a, Uqcc2, Uqcrc2,
Vegfa, Vmp1, Vps29, Washc3, Wbp1l, Wdr1, Wfdc2, Ybx3, Zfp354a, Zfp36, Zfp36l1

Down-regulated or lower (288):
Abcc4, Acaa2, Acadl, Acat1, Acsl3, Acsm2, Actr10, Acy1, Afg3l2, Ahcy, Aifm1, Akr1a1, Akr1b1, Akt1, Akt2, Alas2, Ankfy1, Ankrd37, Ankrd46, Anxa5, Ap2m1, Apcs, Apoe, Atp2b1, Atp5f1a,
Atp5f1c, Atp5mc3, Atp6ap2, Atp6v0b, Atp6v1a, Axin1, Babam2, Banf1, Bckdk, Bkgd, Bola3, Bri3, Btf3, C13h1orf116, C18h18orf32, Calb1, Calm2, Cdc42, Cdkn1c, Cdv3l1, Cfl1, Cggbp1, Ciao2b, Clp1, Clta,
Cnot8, Cnpy3, Coa5, Coprs, Cops4, Cops9, Copz1, Cox5a, Cpne3, Crtap, Ctsf, Cxxc5, Cyp2e1, Dapk1, Dcxr, Ddc, Ddx24, Ddx6, Defb1, Dgkg, Dlat, Dnajc24, Dpp7, Dpys, Dram2,
Dusp3, Dync1i2, Dynll2, Eci3, Eef2, Egf, Egln1, Eif5, Eln, Emc2, Epcam, Eps8, Espn, Etfb, Fads1, Fam120a, Fbxo9, Flna, Fmnl3, Fuca1, Fxyd2, Gabarap, Galnt11, Galnt2, Gars1,
Glb1, Glul, Gpx3, Gstt3, Gucy1b2, Guk1, Hacl1, Hadh, Hexa, Hip1, Hk1, Hrg, Hsbp1, Hspa5, Hspa8, Igfbp5, Immt, Inhbe, Ip6k1, Irf2bpl, Klc1, Kmt5a, Krt7, Lamp1, Laptm4b,
Larp4b, Ldhb, Ldhd, Lman1, LOC103690178, LOC690109, Lrp2, Lrpap1, Lrpprc, Ltbp4, Lyplal1, Maf, Manf, Mavs, Mccc1, Mgat3, Micos10, Mmp2, Mpnd, Mpp1, Mpst, Mrfap1, Mrpl28, Mrps35, Mrps5,
Msl2, Mxd4, Myh9, Ndufa5, Ndufb10, Ndufb7, Ndufs2, Ndufs6, Nedd4l, Nlrp6, Nme2, Nme3, Nnt, Npc2, Npm1, Nptxr, Nrep, Nsmaf, Nsun2, Otud4, P4ha1, P4hb, Pacc1, Pah, Papola,
Pet100, Pfdn1, Pgk1, Phpt1, Pitpnb, Pkig, Plau, Plbd2, Plcg1, Plpp3, Pmpca, Pmvk, Pole4, Prc1, Prph, Psat1, Psma6, Psmd2, Psmd4, Psph, Ptcd3, PTHR1, Ptpn11, Ptpn23, Ptprj,
Pttg1ip, Puf60, Pyroxd2, Rab11a, Rab11fip5, Rab24, Rbm25l1, Rbp1, Rdh16, RGD1564906, Rida, Rnpep, Rps6, Rtl8a, S100a13, S100a16, S100a4, Samm50, Sat2, Sccpdh, Scn4a, Scnm1, Sdcbp, Sdhb, Sdhd,
Secisbp2l, Selenoh, Selenop, Sf3b2, Siae, Slc17a5, Slc22a1, Slc25a3, Slc31a2, Slc38a2, Slc3a1, Slc4a4, Slc6a8, Smpd1, Snw1, Snx3, Sod1, Sostdc1, Sparc, Spon1, Spp2, Sptbn1, Sptlc1, Srrm2, Stmn1,
Sub1, Sult1c2a, Sumo3, Tacr1, Tagln2, Tceal9, Tff3, Tgm2, Thap3, Thnsl2, Timm23, Tln1, Tmem147, Tmem14c, Tmem167b, Tpm2, Tpp1, Tspan3, Tubb4b, Txndc15, Tyrobp, Uap1l1, Ubxn6, Ugdh, Umod,
Use1, Uso1, Vdac2, Vdac3, Wdfy1, Wdr13, Wdr83os, Wsb2, Xylb, Ypel3, Ywhah, Zfyve21, Znrf1
